# CPC006 H1299 6H-vorinostat-10.0

Organism: Homo sapiens
Source: Enrichr library LINCS L1000 Chem Pert
Set type: genes differentially expressed after treatment with a drug or compound
Resource: https://clue.io/

Up-regulated or higher (136):
PSMD9 ATP1A1 ETAA1 AQP1 DDR1 PLS1 TJP1 CHRNG AVP CLTB PTPRO CYLC1 ALG8 APOE BIRC2 XK COL11A2 LAMA3 CENPS DNTTIP2 DERA EIF4B CCL18 BMP10 DKC1
PVR CTSS MYO10 ELK1 DLGAP2 JAG2 ITGBL1 ARL6IP4 CMPK1 BTF3P11 CA14 KPLCE CD4 CEP290 AGRN CARMIL1 NPTN FOXC2 MTERF3 EXOG GNAI3 DNAH3 PLXNA1 AURKA MAP3K11
AKT1 PTK2B CCNA1 BCL6 CYP51A1 CANX CCDC144A PROS1 DDX52 GYG2 ARID3B CREBL2 NOTCH1 MELK KCNK10 CAB39 GINS3 CRYGC IKBKE GTF2H3 CPNE3 ALCAM LHFPL6 CACNB2 APEH
ARIH1 COPS8 IL16 ATP5F1D HNRNPH2 CALM1 DRD1 ABCC8 MCOLN1 KDR CORO1A ISOC1 FERMT2 CA12 DLEC1 ARG2 ATRX GRK6 GALC CDKN2D ZNF593 ST6GALNAC2 TEDC2 EIF2D CDV3
ALDH7A1 KAT2B NPRL2 CYLD DR1 NPY CRYGB INHBE EN1 NARS1 DCUN1D4 P2RY2 BMP15 AAK1 RELB ARID1A ARHGAP28 IFT74 CRYGA CD7 RETREG2 TBKBP1 CYFIP1 BBX GADD45A
FOSL2 CTNNA1 GBE1 ACADL DMTN CD1B BNIP3 HEMK1 CPA2 CLCA2 DHRS12

Down-regulated or lower (66):
- AIMP2 (aminoacyl tRNA synthetase complex interacting multifunctional protein 2)
- ARHGAP25 (Rho GTPase activating protein 25)
- ARID5B (AT-rich interaction domain 5B)
- ASF1B (anti-silencing function 1B histone chaperone)
- ASGR1 (asialoglycoprotein receptor 1)
- ATP6V0E2 (ATPase H+ transporting V0 subunit e2)
- AUP1 (AUP1 lipid droplet regulating VLDL assembly factor)
- AURKA (aurora kinase A)
- BAG3 (BAG cochaperone 3)
- BCL7A (BAF chromatin remodeling complex subunit BCL7A)
- BEND5 (BEN domain containing 5)
- BLK (BLK proto-oncogene, Src family tyrosine kinase)
- BMP4 (bone morphogenetic protein 4)
- BMP7 (bone morphogenetic protein 7)
- C10orf88 (chromosome 10 open reading frame 88)
- CAD (carbamoyl-phosphate synthetase 2, aspartate transcarbamylase, and dihydroorotase)
- CCL22 (C-C motif chemokine ligand 22)
- CDHR1 (cadherin related family member 1)
- CHM (CHM Rab escort protein)
- CISD1 (CDGSH iron sulfur domain 1)
- CRB1 (crumbs cell polarity complex component 1)
- DCAF6 (DDB1 and CUL4 associated factor 6)
- DDX28 (DEAD-box helicase 28)
- DDX3X (DEAD-box helicase 3 X-linked)
- DMAC2L (distal membrane arm assembly component 2 like)
- DNASE2 (deoxyribonuclease 2, lysosomal)
- ERLIN1 (ER lipid raft associated 1)
- EVI2B (ecotropic viral integration site 2B)
- FAM120A (family with sequence similarity 120 member A)
- FAM149B1 (family with sequence similarity 149 member B1)
- FBXO28 (F-box protein 28)
- FGA (fibrinogen alpha chain)
- GNAT1 (G protein subunit alpha transducin 1)
- GNL3L (G protein nucleolar 3 like)
- GTF2H5 (general transcription factor IIH subunit 5)
- HSPA13 (heat shock protein family A (Hsp70) member 13)
- JMJD6 (jumonji domain containing 6, arginine demethylase and lysine hydroxylase)
- KCNK7 (potassium two pore domain channel subfamily K member 7)
- KNG1 (kininogen 1)
- MYCBP2 (MYC binding protein 2)
- NTRK2 (neurotrophic receptor tyrosine kinase 2)
- NUS1P3 (NUS1 pseudogene 3)
- OGT (O-linked N-acetylglucosamine (GlcNAc) transferase)
- OR7C1 (olfactory receptor family 7 subfamily C member 1)
- OXCT1 (3-oxoacid CoA-transferase 1)
- PCM1 (pericentriolar material 1)
- PPFIBP2 (PPFIB scaffold protein 2)
- PPIA (peptidylprolyl isomerase A)
- PRKAR1B (protein kinase cAMP-dependent type I regulatory subunit beta)
- PSME4 (proteasome activator subunit 4)
- RACK1 (receptor for activated C kinase 1)
- RBKS (ribokinase)
- RECK (reversion inducing cysteine rich protein with kazal motifs)
- RFX5 (regulatory factor X5)
- SH3BP5 (SH3 domain binding protein 5)
- TAP2 (transporter 2, ATP binding cassette subfamily B member)
- TFEB (transcription factor EB)
- TIMP3 (TIMP metallopeptidase inhibitor 3)
- TNPO2 (transportin 2)
- TRAPPC3 (trafficking protein particle complex subunit 3)
- TUBB6 (tubulin beta 6 class V)
- ZNF232 (zinc finger protein 232)
- ZNF821 (zinc finger protein 821)
- ZWILCH (zwilch kinetochore protein)
- ZXDB (zinc finger X-linked duplicated B)
- ZXDC (ZXD family zinc finger C)
